CPXM1
Homo sapiens, CM4AI KOLF21J CRISPRi Gene Perturbation Atlas, Harmonizome

Up-regulated genes (256):
ABCA8, ABCE1, ACSL5, ADGRF1, ADH4, ADORA3, AHSG, AMER2, ANGPTL6, ANGPTL8, ANTXRL, APH1B, APOBEC3H, ARG2, ASCC1, ATP1B1, ATP6V0D2, BCL7B, BRICD5, C1GALT1C1L, C2CD4B, C3AR1, C7, C8orf74, CAMK2B,
CAPSL, CARD9, CCDC38, CCL26, CCL27, CD200R1, CD33, CD5, CDC7, CDK1, CEACAM21, CEACAM6, CELA2A, CGB7, CHD7, CHRNA2, CLDN16, CLEC12A, CLEC19A, CLEC2A, CLEC6A, COL6A3, CPEB4, CPLX4, CRH,
CRYGA, CSAG1, CSF1R, CTRB1, CUEDC1, CYBB, DNAJB13, DNAJC15, DNASE1L2, DNM3, DOK7, ECE2, EFCAB8, EGR3, EIF4E1B, ENDOU, ENTHD1, EPB42, ERVW-1, F2RL2, FADD, FAM174B, FAM180A, FAM220A, FAM240C,
FAM43B, FBXO47, FGB, FH, FKBP1C, FLII, FOXC2, FOXG1, FRAT1, FRMD7, GAD2, GALNT5, GCNT3, GDNF, GIMAP8, GJA3, GLYATL1B, GOLGA8N, GPR37L1, GPR78, GRP, GRPR, GSPT2, GUCY1A1, HAMP,
HEPN1, HES7, HPX, HRG, HS3ST6, HSPBP1, IFITM10, IFNGR2, IGFLR1, IL12RB1, INF2, INIP, IRAG2, ITIH2, KBTBD6, KCNA2, KCND3, KCNE2, KCNJ15, KIF18B, KIF2B, KLHL1, KRT23, KRT25, KRTAP12-1,
KRTAP5-2, LHX3, LRRC71, LRRC72, LRRC74A, LTK, LY96, MLNR, MLXIP, MOBP, MPC1, MROH2B, MRPL54, MS4A12, MS4A4A, MSX2, MTNAP1, MYLK2, MYO1A, MYOZ2, NAP1L3, NCF4, NHERF4, NIM1K, NKX2-5,
NLRC3, NLRP6, NPHS2, NPR3, NRSN2, NTRK1, NYAP2, OR2A14, OR51F2, OR6F1, OR8D4, OTOP2, OTUD6A, PAX3, PCDHB1, PCDHGC5, PCK1, PDIA3, PDYN, PELI1, PGR, PIK3C2G, PIK3CG, PIWIL3, PKP1,
PMEPA1, POTEI, POU4F1, PPDPFL, PPP1R3A, PPP1R9B, PRAM1, PRELP, PRRT1B, PRSS21, PTP4A3, QRFPR, RAB7B, RASL10A, RHAG, RHEBL1, RIPOR1, RNF227, RNF34, SCFD1, SCT, SDR9C7, SDSL, SEH1L, SERPINA5,
SIRPB2, SLC23A3, SLC25A34, SLC6A18, SLC6A4, SLC9C2, SORD, SP9, SPDYC, SPDYE5, SPEGNB, SPINK14, SPMIP11, SPRN, SQOR, STARD6, STX3, TAFA4, TAS1R3, TAS2R3, TDRD9, TFAP2D, THAP12, THPO, TMEM215,
TMEM238L, TMEM60, TMEM87B, TNIP1, TOMM20, TP63, TRPC7, TSPAN16, TSPAN8, TSPO2, TSSK1B, TTC9B, UBE3A, UBL4A, ULBP3, UPK3BL2, USP50, VGLL2, WAS, WDR64, WFDC9, WT1, XRN1, ZDHHC23, ZIC1,
ZIC4, ZNF132, ZNF467, ZNF536, ZNF584, ZNF878
